Organism: Homo sapiens
Source: Harmonizome dataset LINCS L1000 CMAP CRISPR Knockout Consensus Signatures
Set type: gene perturbation
Association: gene-gene associations by differential expression of gene A following perturbation of gene B
Measurement: gene expression by L1000 assay

Increased expression (250):
LMO2, MYBPC1, DNAJA3, TFPI, FABP4, XIC, GATM, ADIRF, NPY1R, FABP5, DLK1, CFI, CXCL14, RTN2, DKK1, BEX1, IFI44L, LY96, C4BPA, DDX21, ANXA1, IFIT1, TCEAL9, ATF3, ERGIC2,
MYO1C, TNFAIP6, NNMT, HSPB8, MB, IFI27, NXT2, CLDN10, SFTPB, DAXX, ADAT1, HSD17B2, FXYD3, ATP6V1C1, TIMM17B, SCRG1, SFTPA2, OAS1, BEX3, STOM, TSPAN8, RGCC, ANXA10, HEY1, NTRK2,
IFI44, PSCA, MFAP3L, A2M, C3, SNAP23, PITX3, FRZB, TTN, ADH5, ANKRD46, ACTA1, SLC1A1, PUDP, UQCRH, PCSK6, GMFG, F3, RCAN1, GREM1, GABARAPL2, GABRP, SELL, FGF13, ASAP1,
SPINK1, S100P, SERPINA1, HSPA1A, RIDA, SLC75A1, SYNM, PRDX3, BCL7B, LCP1, RAB21, DOK5, IFIT3, OLR1, C7, GNAS, MYL1, MYOT, AQP1, GRB7, COPS7A, SKAP2, HOMER1, CLIC5, CD59,
ACOT9, PIEZO2, HOPX, KLHL41, NDUFB5, ATP5PD, TEX10, PPP1R3C, ETS2, ID1, FZD6, MYOZ2, RGS2, PDE4B, CD36, CXCL10, GLUD2, CXCL13, NAB1, EEF1A2, HAT1, NLGN4X, TNNI2, MYL2, TSPAN3,
ZDHHC6, KDSR, ARPC3, SERPINA3, PODXL, MCL1, SLN, TNNI1, PDLIM5, PLEK, HIGD1A, LDB2, SMPX, SAT1, CTSE, SSPN, NCOA4, ARL5A, RGS4, TACSTD2, CD69, FGL1, FBXL12, EGR3, DRAM1,
SH3BGR, SRGN, CNIH1, RAB13, CFB, C1S, RAB29, UQCRC2, MRPL13, COQ10B, TCIM, CD52, LEPROT, HSD17B6, TARP, NDUFB3, LGALS13, PLPPR4, TPM3, CRYZ, TFRC, TNNT1, MT1M, MAP3K7CL, SLPI,
RGS1, NUP58, MOXD1, CXCL12, TM2D1, RAPGEF5, OAS3, LAMTOR3, ARHGDIB, BAZ1A, HOXC6, PSMD10, MSLN, H2AC6, RAB9A, FN1, LIMS1, DNAJB9, GPNMB, EVI2A, COX7B, ARHGEF6, CHI3L2, ASF1A, CLEC2B,
ID3, PMS2P3, MSX1, OBSL1, MAGEA3, LUM, FGG, EDEM3, TNNC1, TGFBR3, TRIM14, ABCA8, CD53, AASDHPPT, COL5A2, NCK1, GSTO1, NDUFAB1, CCL15, YIPF6, VCAM1, IGF1R, GAD1, PIGP, PSMA3,
GRAMD1C, CFAP20, MTUS1, TM2D3, RBM34, SKP1, FGA, CDKN1B, FAM216A, COPS5, SOD2, SQLE, ISG15, DPYSL3, RAMP1, ADH1B, PDLIM3, PKIA, PCTP, RBMS1, PRDX4, PCID2, SLC4A4, CNOT7, CRABP1

Decreased expression (248):
RPS4Y1, KDM5D, EIF1AY, AUTS2, CD9, DACH1, CDC20, CA12, TLE1, CTSZ, RRBP1, SPINT2, AEBP1, SLC3A1, GNA11, EPHB2, KLK11, KIF1B, SH3BP4, DDX3Y, CRYBG3, LGR5, MMP3, TSPAN4, CARMIL1,
RERE, OLFM4, RNPS1, TAX1BP3, ACTN4, LCN2, NRCAM, PERP, SNRNP70, FBXO11, JUP, BCR, MUC2, GAS6, MYO5C, MAP7, AURKB, RXRA, ERBB4, REG3A, COL9A2, NETO2, IGFBP2, GPX3, CDH17,
PCP4, CAMK2N1, ITPK1, CXCL1, CDA, NID2, PRRC2A, LMNB2, QPCT, PRPF8, TADA2A, ZNF91, FIS1, MBOAT7, TBL1X, PMP22, UGT2B17, JAG1, NDRG1, ARID1A, HYOU1, FSD1, BSG, NELL1, EFNB2,
TBC1D16, CCND2, MMP12, PSME4, ABCF1, TKTL1, TLN1, BCAT2, WWC3, TRIM28, NKX3-1, MINK1, PSMF1, ATP11B, ST3GAL5, FASN, EPHX1, PRKACA, FABP6, PAK1, CTBP2, MRPS2, EIF4G3, MYH9, TPSAB1,
CASP2, PXN, MAD1L1, CDC42BPB, FBN2, SLC27A3, LGR4, TTC39A, DENND2B, ZSCAN18, SETBP1, ZNF432, CRISPLD2, IRF4, STK38, ALDH3A1, CCDC81, TFF1, TGFBR2, FGFBP1, NUMA1, EFHD2, PTBP1, SVIL, CIZ1,
OSR2, NBPF10, NVL, GAB2, NELL2, TPM4, KCTD14, SSBP2, LEFTY1, HNRNPA0, COMP, GALNT3, CPPED1, CLCA1, TRIB3, MCM7, MICAL1, RALGDS, EHMT2, BRD4, PADI4, MLEC, FLNA, USP9Y, NYNRIN,
ZNF274, GRAMD4, VPS51, SND1, NOP56, PIMREG, CLASRP, RHOB, SEC16A, CDK2AP2, CAPG, ZZEF1, AHDC1, CAPZB, RNF144A, FNBP1L, GSTM2, LASP1, RNF167, ACTN1, EIF2AK3, DIP2C, VARS1, TENM4, AKR1B1,
RTN3, IGFBP6, LEF1, PAFAH1B1, COL4A5, SMTN, CHD7, FBL, IPO13, STK39, KDELR1, KRT19, H2AX, SUPT5H, TUBB4B, LTBP2, SLC25A6, TSC2, NUCB1, CLIP3, PPP2R1A, NCOR1, PLXNA3, MRPS12, CYFIP2,
PTHLH, KANK2, MAP2K2, ROGDI, HSD11B2, PAEP, MLPH, CUX1, AAMDC, SUN2, REG1B, SI, CYP17A1, FCN1, RNF43, PDIA4, UBE2M, LSR, AKR1C2, KIAA0930, ALDH3A2, KCNQ1, PCNA, LGALS8, PRF1,
RBCK1, WLS, CST3, DCTN2, SLC6A8, SHMT2, GALC, TLE5, NAPA, TAGLN, FHOD3, TUBA4A, EIF3B, YKT6, GATAD2A, LUZP1, SPOCK1, FLJ22184, CALML4, EPB41L4B, LSP1, RAB38, REG1A

Set: ICAM2
intercellular adhesion molecule 2. The protein encoded by this gene is a member of the intercellular adhesion molecule (ICAM) family. All ICAM proteins are type I transmembrane glycoproteins, contain 2-9 immunoglobulin-like C2-type domains, and bind to the leukocyte adhesion LFA-1 protein. This protein may play a role in lymphocyte recirculation by blocking LFA-1-dependent cell adhesion. It mediates adhesive interactions important for antigen-specific immune response, NK-cell mediated clearance, lymphocyte recirculation, and other cellular interactions important for immune response and surveillance. Several transcript variants encoding the same protein have been found for this gene. [provided by RefSeq, Jul 2008] (NCBI Entrez Gene Database, 3384)
Link: https://ncbi.nlm.nih.gov/gene/3384
